# SYT3

Organism: Homo sapiens
Source: Harmonizome dataset CM4AI KOLF21J CRISPRi Gene Perturbation Atlas
Set type: gene perturbation
Association: gene-gene perturbation associations by differential expression of gene A following perturbation of gene B
Measurement: gene expression by RNA-seq

synaptotagmin III.  (NCBI Entrez Gene Database, 84258)

Increased expression (211):
SLC7A9, NPIPA8, KCNJ9, XKR3, GNAT3, NR1I3, LRRK2, FGL2, RGSL1, ENTPD8, CDC20B, HEATR9, LRRC74A, FOXP3, NSG2, ANXA8, KCNA7, ADAM20, LOC114841035, CHRNA10, IL23R, CES5A, SLC25A41, OR2AG1, FGF6,
FAM81B, BLK, GLYAT, LRRC14B, TXNDC8, SPATA31A6, IGFL4, ITIH6, OR2J2, MMRN1, CLEC14A, ATOH7, PNLDC1, SPAG8, SLC28A2, EDDM3A, OR1L8, RPL3L, KIAA1755, ADAMTSL5, CYP4F12, NUGGC, CEP295NL, PAX9, GTPBP1,
OR52H1, FGD2, CATSPERH, SRGN, TBC1D3L, ASB4, MYPN, TTR, SELL, DLK1, GPR85, GBP6, ALDOB, UTP4, LINC02268, CIMAP1B, TRIM75, TAFA3, TBXT, HTD2, H3-5, H2BC1, CDKN2A, NPFF, INSRR,
NKX2-4, OR2A2, SLC22A10, SLC22A16, ZNF852, DNAJC5B, SLC6A4, CARD18, OASL, ARL5C, VIT, C1QTNF9, APOBEC4, SCIMP, DGUOK, DMBX1, ULBP1, ANXA13, NXPE2, UCN, IRX4, TMEM139, ZC3H12D, SPATA31E1, GPR61,
IBSP, ADGRA1, SYNE3, CST4, CFI, ZC3H13, NOG, CCNI2, KCNK4, ALDH3A1, NACA2, FGR, LY96, TECPR2, FAM209A, THBD, POU2AF1, RAB40AL, SPATA9, ALDH3B1, HLA-DQA1, SLCO2B1, GOLGA6C, PRM1, RNASE10,
KLHL41, ITGA11, OR13G1, OR9Q1, RNF224, OR56B1, TMIGD2, GCM2, SFTA2, TMPRSS12, TMPRSS15, ADRA1B, TGM6, OR51I2, BTG4, OR4M2, GOLGA8O, IL17B, OR52N2, ETV3L, NRGN, PHGR1, DBX2, TBC1D28, RGR,
NUTM2F, PSORS1C1, NPAS4, SLN, CCNA1, CNR2, FITM1, OSBPL8, NHEJ1, DUSP9, SNF8, ACYP2, CNKSR1, ZNF844, STOML1, SLC13A3, AQP3, TCAP, RAD9B, TAC4, ASIC4, CREB1, ELAPOR1, GLT8D1, PRSS35,
CCAR1, NPDC1, CAMKK1, SALL4, ITPA, ORMDL3, AEN, RAB27A, TRANK1, ARHGAP33, TEX15, DONSON, SFT2D2, SLC25A32, KCNK5, ALDH6A1, DLAT, RHOT1, SLC44A5, TLNRD1, KLRB1, PPP3R1, KDM2A, TMEM59L, CLK3,
MYO6, CACHD1, RNASE1, NFKBIA, ABCG2, ZNF415, MTRES1, MLLT1, ELAPOR2, CISD3, TMEM97

Decreased expression (112):
CD70, CIMIP7, OR2B6, OSR2, CCDC148, BGLAP, FETUB, FBLN7, CNTN6, PCDH9, TNS4, GMNC, GSTT2, LHX6, HERPUD1, CDCP2, C17orf78, TM4SF1, PRSS48, LRRTM2, OR52P1, CBLIF, NECTIN4, AHNAK2, FMO2,
POU2F3, ARHGAP15, RBM45, AMZ2, CAPN14, NKX3-1, KHDRBS1, UPK3B, CD7, IZUMO3, TRAF3IP3, METTL24, PTGDR, INPP4A, CRHR1, KCNK2, SORBS1, SH2D4B, KLK6, IFI16, DDX4, TRADD, RBM24, GP1BB, ADGRE5,
IKZF3, NOL11, LGR6, RPL8, NAT1, NAB2, SH2B3, CRYBB1, ZNF862, RPS3A, ARHGAP24, WDR33, ZMYND8, SLX4IP, GLRX3, C16orf54, MTERF1, CERCAM, ESR1, HJV, NOLC1, LOC728743, CAPN5, SLC6A16, NPLOC4,
XBP1, C1QL1, TNPO2, CCDC74A, NASP, DUSP10, GSTM4, PEF1, SCLY, EPAS1, PLAGL1, KDELR3, CYTH1, HJURP, MAST2, PWWP2A, SCD5, PRCD, DCAF4, ST8SIA2, ZNF597, SLC22A6, OPN1SW, RCOR3, PTS,
RTN4, PPARA, ENPP3, CCDC178, UBXN2B, PLEC, CRYZL1, RELCH, INF2, C8orf58, KIF3A, ERBIN
